PNCK
Homo sapiens, Harmonizome dataset LINCS L1000 CMAP CRISPR Knockout Consensus Signatures

pregnancy up-regulated nonubiquitous CaM kinase. PNCK is a member of the calcium/calmodulin-dependent protein kinase family of protein serine/threonine kinases (see CAMK1; MIM 604998) (Gardner et al., 2000 [PubMed 10673339]).[supplied by OMIM, Mar 2008] (NCBI Entrez Gene Database, 139728)

Link: https://ncbi.nlm.nih.gov/gene/139728
Set type: gene perturbation
Association: gene-gene associations by differential expression of gene A following perturbation of gene B
Measurement: gene expression by L1000 assay

Increased expression (250):
TM4SF1, KRT7, PCNA, SLPI, KRT17, NNMT, C3, KRT18, THBS2, S100A8, TRIM29, SERPINA1, SNRPB, GNAS, FN1, GALNT14, AEBP1, CDC42, MSLN, ZW10, KRT14, HSPA1A, ADGRG6, AKR1C3, SPHK1,
GPX3, PI3, ADAMTS1, RIPK4, CARHSP1, IGFBP6, LAMB1, HOXC6, FXYD5, FGFBP1, DNTT, ERAP2, PCCB, MGP, SCAND1, TAGLN, AQP3, SSR4, CSTA, MAP4K4, MAST4, SPARC, CFB, SERPINB5, CDCA4,
PSCA, AKR1C2, JUP, CRIP1, PSME1, DIPK1A, H1-10, ACP5, PXDN, PLIN3, TCN1, ID1, HGF, SERPINF1, FERMT1, FST, SPR, ECM1, PWP1, MMP7, C1S, SERINC5, ACTA2, ARPC3, CBR3,
RGS5, LPAR6, CHRDL1, BGN, CXADR, TFPI2, GMDS, DKK1, HOPX, KRT6B, AKR1C1, TGM2, TENT5A, MRPL34, JPT1, SORBS3, GPX2, KRT19, CLEC11A, METRN, MGST2, PITX1, ZNF185, A2M, KRT5,
ID3, LMCD1, BCAP31, IFITM2, P3H2, EFNA1, INHBA, MT1H, SERPINB1, COL6A2, TIMP3, ADIRF, MAL, VAMP8, PCOLCE, C1R, POLR2D, LAMC2, TNFAIP3, TSPAN13, ELK3, TENT5C, DEPP1, ITM2A, IKBKE,
ZBED2, CRIP2, CYBA, IRF6, LY6E, CIAPIN1, NFE2L2, SH3TC1, C7, CEP57, CASP10, ADA, HNRNPA0, EIF4A1, NDRG1, RARRES1, ERG28, MT2A, ARHGDIB, NFKBIA, MKKS, NAGK, GPRC5A, RXYLT1, NPY1R,
PRKD3, PLK2, COL10A1, DDX39A, SLC18A1, IGF1, PIP, GPX1, AXL, SPINT2, GTF3A, MACROH2A1, SLC25A46, SPRR3, CD320, PLA2G2A, TMEM230, SEMA3F, BHLHE41, OAS3, VIM, ALDH7A1, CRYBG1, KLK10, C11orf71,
DHRS2, SOWAHC, MT1HL1, U2AF1, HEY1, OAS1, PLEKHM1, SEC61A1, COMP, S100A9, SRSF5, NXT1, CASP4, RAB4A, CRYAB, KLF6, RABAC1, FXYD2, NOP56, IL18, SPON1, TDP1, TNS3, CHPT1, S100A7,
AKR1B10, DHRS7, CPNE1, PEBP1, GSTP1, PSME4, FRMD4B, CEL, JCHAIN, UBR7, CFI, MMP10, FAM111A, HAPLN1, SDF2L1, CDS2, TRH, PLAT, GLA, GALNT6, ORMDL2, CHGB, ELF3, GJB3, PIN4,
GYPC, SUGCT, GNPTAB, CTSB, DNAJC15, MZB1, CYTL1, DNAJC1, TAF10, MZT2A, SEPTIN9, PLK1, DDRGK1, CRABP1, ARMCX6, TMT1A, SVEP1, EEF1D, MYH11, C1QB, PDGFRA, PGD, S100A2, COPS7A, ATP9A

Decreased expression (249):
PRKAR2B, SERPINB8, ZBTB18, HNMT, WSB1, AUTS2, BAG2, ABL1, RNASE1, ZIC1, TXNIP, TUBB2A, PCP4, NBPF10, LRIG1, CA2, BASP1, ANK2, GATM, ADAM9, GOLM1, CSF2RB, DDX11, CHST2, GPR37,
ITPR1, EREG, DLK1, GPR88, SLC16A1, CALB1, TUBB2B, WASL, GBE1, PSAT1, HBD, SLC26A3, TSPYL5, COL1A2, ENPP4, VEGFA, ITGB2, HSPA2, DCLK1, ELOVL5, XIC, ATP2C1, TAC1, GREB1, PPP2CB,
NACC2, GPR183, ALDH2, AOC1, PLPP3, ARNT2, SLC38A1, CANT1, NNT, AGPAT5, FZD5, ATP1A2, COL4A5, BRD4, CNN3, SRPK2, SPIN1, CD40, ARG1, PDP1, SLC7A11, RTN3, ACTA1, EFNB2, FTH1,
MYBPC1, LTBP1, MCTP1, XK, PLOD2, RAB2A, ALDH3A2, BLTP2, FLNC, FAM3C, DSC1, NIBAN1, ADGRL3, TLK2, TPD52, NAV2, PBX3, SUCLG2, PPBP, TMEM176B, SAMSN1, DST, FCER1A, NPTN, CPD,
PILRB, GALNT10, IPO5, NT5E, RASGRP1, TFF3, GAPDH, PSPH, SLAMF1, HSDL2, LSM5, PPP3CA, TMEM131, EPHA4, MBL2, MDM2, AVL9, GALNT7, TSPAN12, GPM6A, MAPK1, FGL2, MYH3, IGFBP5, AIF1,
IFRD1, SATB2, ANO1, SPRY2, TRIP6, MDK, SLC7A8, NECTIN3, RIDA, TMEM14B, RNASE2, COL3A1, ZNF423, DIRAS3, PRTN3, ALAS2, NAMPT, RAP2A, RAPGEF2, TTN, CLU, CLGN, TNNC2, NDP, CREB1,
KLHL2, HNRNPH3, RAP1GAP, PPP4R3A, TOX3, ADORA2B, CYBB, NCF1C, MXI1, CLDND1, KAT2B, PTGER3, PTPRZ1, ZNF43, PTPRF, PTPN4, HCRT, EPHX2, SNX13, CYP1B1, HACD3, ANKRD27, PCCA, FGR, MYBPC2,
PID1, SRI, NIT1, ANKRD12, SLN, ZBTB38, NAA15, PEG3, SELENOW, FHOD3, ABCC4, RTN2, SERPINI1, LYPLA1, CNTN1, CSNK1A1, KLHL41, KIAA0513, ARL4A, RRN3, TMC5, PPP3CB, ERBB4, RORA, CD36,
SEC62, PLS1, NRIP1, MSRA, IRS2, SLC15A2, DNAAF1, PKP2, SPTBN1, MFAP3L, SENP6, TSPAN5, MFHAS1, CAMK1, PIK3CA, MICAL2, CHRNA1, HSD11B2, SALL1, CHCHD3, GFPT1, KRAS, FKBP4, PITX3, FGFR2,
CAB39, GTF2E2, MAPK6, HSPA4L, AZGP1, ARHGEF9, ADAMDEC1, INHBE, FGFR1, EGR3, KCNJ2, DNAJB6, RSRC1, PLAGL1, PTP4A1, SIKE1, RNF115, HSPE1, BCAT1, MS4A1, SLC30A1, TANC2, YES1, UBE2V2
